# MGS1314 Murine left ventricle E14p5 v E12p5 GSE51483

Organism: Mus musculus
Source: Enrichr library SysMyo Muscle Gene Sets
Set type: genes differentially expressed in disease samples or models against controls
Resource: http://sys-myo.rhcloud.com/

Down-regulated or lower (98):
- Ackr3 (atypical chemokine receptor 3)
- Acvr2b (activin receptor IIB)
- Adgrg6 (adhesion G protein-coupled receptor G6)
- Akap5 (A kinase anchor protein 5)
- Alcam (activated leukocyte cell adhesion molecule)
- Alg11 (ALG11 alpha-1,2-mannosyltransferase)
- Angpt1 (angiopoietin 1)
- Ankrd44 (ankyrin repeat domain 44)
- Apela (apelin receptor early endogenous ligand)
- Arxes2 (adipocyte-related X-chromosome expressed sequence 2)
- Asns (asparagine synthetase)
- AW549877
- B3gnt5 (UDP-GlcNAc:betaGal beta-1,3-N-acetylglucosaminyltransferase 5)
- Bcr (BCR activator of RhoGEF and GTPase)
- Ca4 (carbonic anhydrase 4)
- Calb2 (calbindin 2)
- Ccnd2 (cyclin D2)
- Cdh11 (cadherin 11)
- Cdkn1c (cyclin dependent kinase inhibitor 1C)
- Cemip2 (cell migration inducing hyaluronidase 2)
- Cfap161 (cilia and flagella associated protein 161)
- Chic1 (cysteine-rich hydrophobic domain 1)
- Cnn1 (calponin 1)
- Cnn2 (calponin 2)
- Col13a1 (collagen, type XIII, alpha 1)
- Dab2 (disabled 2, mitogen-responsive phosphoprotein)
- Dab2ip (disabled 2 interacting protein)
- Dcakd (dephospho-CoA kinase domain containing)
- Dcbld2 (discoidin, CUB and LCCL domain containing 2)
- Dipk2a (divergent protein kinase domain 2A)
- Dnajb12 (DnaJ heat shock protein family (Hsp40) member B12)
- Ece1 (endothelin converting enzyme 1)
- Ecm1 (extracellular matrix protein 1)
- Erc2 (ELKS/RAB6-interacting/CAST family member 2)
- Fkbp10 (FK506 binding protein 10)
- Foxc1 (forkhead box C1)
- Fst (follistatin)
- Gatm (glycine amidinotransferase (L-arginine:glycine amidinotransferase))
- Gfpt1 (glutamine fructose-6-phosphate transaminase 1)
- Gm18432 (predicted gene, 18432)
- Gmds (GDP-mannose 4, 6-dehydratase)
- Grip1 (glutamate receptor interacting protein 1)
- Hba-x (hemoglobin X, alpha-like embryonic chain in Hba complex)
- Hbb-bh1 (hemoglobin Z, beta-like embryonic chain)
- Hbb-y (hemoglobin Y, beta-like embryonic chain)
- Hmga2 (high mobility group AT-hook 2)
- Igf2bp1 (insulin-like growth factor 2 mRNA binding protein 1)
- Igf2bp3 (insulin-like growth factor 2 mRNA binding protein 3)
- Impact (impact, RWD domain protein)
- Isyna1 (myo-inositol 1-phosphate synthase A1)
- Itga6 (integrin alpha 6)
- Lcor (ligand dependent nuclear receptor corepressor)
- Lgals9 (lectin, galactose binding, soluble 9)
- Lratd2 (LRAT domain containing 2)
- Maged2 (MAGE family member D2)
- Mdk (midkine)
- Mest (mesoderm specific transcript)
- Nipal4 (NIPA-like domain containing 4)
- Nnat (neuronatin)
- Nol4l (nucleolar protein 4-like)
- Ntf5 (neurotrophin 5)
- Pbx2 (pre B cell leukemia homeobox 2)
- Pctp (phosphatidylcholine transfer protein)
- Pdk3 (pyruvate dehydrogenase kinase, isoenzyme 3)
- Pdzk1ip1 (PDZK1 interacting protein 1)
- Pfn1 (profilin 1)
- Plekha8 (pleckstrin homology domain containing A8)
- Prkcb (protein kinase C, beta)
- Prom1 (prominin 1)
- Psmb7 (proteasome (prosome, macropain) subunit, beta type 7)
- Rab32 (RAB32, member RAS oncogene family)
- Rassf5 (Ras association (RalGDS/AF-6) domain family member 5)
- Rdx (radixin)
- Rps20 (ribosomal protein S20)
- Rps6ka6 (ribosomal protein S6 kinase A6)
- Scrn1 (secernin 1)
- Septin9 (septin 9)
- Sfr1 (SWI5 dependent recombination repair 1)
- Shkbp1 (Sh3kbp1 binding protein 1)
- Slc39a10 (solute carrier family 39 (zinc transporter), member 10)
- Sorl1 (sortilin-related receptor, LDLR class A repeats-containing)
- Ssr1 (signal sequence receptor, alpha)
- St8sia1 (ST8 alpha-N-acetyl-neuraminide alpha-2,8-sialyltransferase 1)
- Stk26 (serine/threonine kinase 26)
- Synm (synemin, intermediate filament protein)
- Syt14 (synaptotagmin XIV)
- Tbrg1 (transforming growth factor beta regulated gene 1)
- Tecr (trans-2,3-enoyl-CoA reductase)
- Tek (TEK receptor tyrosine kinase)
- Tie1 (tyrosine kinase with immunoglobulin-like and EGF-like domains 1)
- Tmem108 (transmembrane protein 108)
- Tmem176a (transmembrane protein 176A)
- Tshz2 (teashirt zinc finger family member 2)
- Txnrd1 (thioredoxin reductase 1)
- Ucp2 (uncoupling protein 2 (mitochondrial, proton carrier))
- Zcchc3 (zinc finger, CCHC domain containing 3)
- Zfp568 (zinc finger protein 568)
- Zyx (zyxin)

Study: GSE51483
